Organism: Homo sapiens
Source: Harmonizome dataset LINCS L1000 CMAP CRISPR Knockout Consensus Signatures
Set type: gene perturbation
Association: gene-gene associations by differential expression of gene A following perturbation of gene B
Measurement: gene expression by L1000 assay

Increased expression (250):
SSBP2, TMSB15A, WDR7, RPS4Y1, ENO2, ADH1B, FIS1, PRDX2, TIMP3, SLIT2, RPA3, POLE2, KIF20A, CD200, RAPSN, DLGAP5, PAK1, HMGB1, INSIG1, RARRES2, FKBP1B, SERPINF1, PBX1, KDM5D, TMEM47,
GCHFR, ITGA4, ZBED1, PXMP2, ITGBL1, ENPP2, LOX, CD99, TOX3, RAD51AP1, GINS1, ASPN, TWIST1, EIF1AY, PLN, OIP5, ZNF423, CCNA2, BIRC5, IQGAP2, FCER1A, RNASEH2A, CDKN3, SRP9, ANG,
PTGIS, LEPR, GINS2, DCK, RMI1, ADH1C, ADGRL2, DNMT3A, ASPM, ADRA2A, PLCB1, ADAMTSL3, MCOLN1, CYP1B1, KIF15, MEIS2, SNRPB, PER3, CRIP2, NREP, RBM3, SIVA1, PTGS2, ESD, TPGS2,
PGAM1, FZD6, IFT52, ALDH1A2, TNFSF13B, MYBL2, F2R, NQO2, HINT1, RPS5, SPC25, PDE2A, CD52, UBE2E3, ASF1B, SOX11, NUDT1, MYO5C, FBXO5, HADHA, LOXL1, RAB38, PPA2, DPYSL2, SLC6A8,
MELK, CPB1, KLHL23, SETBP1, FGL2, NDN, AKR1C3, CYB5A, TYRP1, PIMREG, DEK, DCLK1, CENPF, HPGD, DACH1, RTN1, GPC3, CST3, MCM2, ELOVL6, OLFM1, COQ8A, FRZB, GUCY1B1, RNF130,
FADS1, SKIC8, MYCN, AURKB, GSTA4, PBK, DNTT, CTSK, NVL, COMP, NCAPD3, VKORC1, MAD2L1, BCL11A, AP1S2, PMF1, RNF144A, ACKR3, SRC, GCH1, ANXA5, RHOA, H1-10, DUT, LSM2,
EPHX1, HMGB2, YEATS4, KANK2, HAT1, IMPA2, APEX1, DCXR, GSTT1, MECOM, TMEM204, ITGAE, SEPHS1, ZNF232, TMX4, KCNE4, DTYMK, CPB2, LDB2, LRRC15, DHRS3, TMEM45A, EIF4G1, FMO5, NOTCH3,
DHFR, GEMIN2, RNF138, FOXM1, DMAC2L, SRSF1, CYFIP2, DPYD, DMXL1, ADH5, FBLN1, UNC13B, CPVL, CKS1B, NSL1, CHRDL1, PAFAH1B3, CDCA3, RCBTB1, TACC3, TRMT5, HPF1, CEP68, EML4, HMMR,
CCNB2, THAP12, PLEKHO1, CALD1, FOXG1, EGLN3, USP13, PRELP, ZNF443, THYN1, KIF23, GPC4, NDUFB6, ALDH3A2, CAPZB, C1orf174, LYST, SNRPG, DET1, SEC23A, PCGF2, PSMA6, MBIP, KLF9, TPX2,
HACD3, CDC45, GLOD4, CGRRF1, FGG, MYO1D, ALDH7A1, PTGER3, MGMT, EAPP, RAPGEF5, NUDT11, SMC2, NID1, TSPYL5, SLC25A6, TAF9B, KIF14, BCAT2, CNPY3, GUCY1A1, SLC37A4, ADGRG2, NEK2, LIG1

Decreased expression (247):
SGK1, LCN2, MAP7, DKK1, RND3, APOD, TACSTD2, S100A11, CXCL8, XIC, C3, AMIGO2, ANXA1, RHOBTB3, HSPB8, PDZK1IP1, CRYAB, SAT1, KCNJ16, MT1X, SIK1, MET, IKBKE, H2BC5, AREG,
GPRC5A, SLC7A5, MYOF, DLK1, KRT7, IFI6, S100A10, GJA1, DHRS2, IER5, RNASET2, HSPA1A, GADD45A, MMP7, TIMM22, SLC38A1, CSGALNACT1, KRT17, TUFT1, ABLIM1, KRT23, H2BC12, MAGEA3, QPCT, FNDC3B,
ISG20, SNAP25, KRT14, NEAT1, LGALS3, TM4SF1, CX3CR1, SPATS2L, CTSD, CXCL1, KRT18, NRCAM, IFI27, H2AC6, BTG1, ATP6V1D, MTCL1, PLAAT3, PARP12, NNMT, PTK2B, TNNT1, MYBPC1, TNFRSF10B, CDKN1A,
TNFSF10, CHAC1, TM9SF3, FHL2, SLC2A5, NPAS2, VSNL1, ARHGDIB, MVP, BASP1, VNN1, ALOX5AP, PLAAT4, RELB, SWAP70, GGT1, PERP, KYNU, HTRA1, TGFA, HMOX1, SPATA20, KRT5, MB, EPS8L2,
PRSS23, GABRP, TNFAIP3, INHBB, GFAP, PFKFB3, HTATIP2, FN1, RAP2B, MT1H, CXCL5, ZIC1, MAP1LC3B, TAP1, KRT81, MT2A, ACTG2, POU2AF1, GDF15, TPD52, PLK2, RRAS2, HS2ST1, CNTN1, IFIT3,
GUCY2C, TARP, NOTCH2NLA, PABPC4, MT1HL1, CST1, VAMP8, MAP3K5, GBP1, BIK, RHOF, CHI3L2, RFTN1, TNFRSF12A, DOCK9, NEU1, LAT2, SPRR3, CYBA, CTSB, IGF2BP3, DUSP5, IFITM1, MGLL, SQSTM1,
ATF3, WWC1, NAV3, SCPEP1, TNIP1, MID1, TSPO, HOMER3, MITF, KRT15, P3H2, GPNMB, CLIC3, PELI1, TSPAN5, UPP1, MICAL2, EDN3, PTHLH, TRAF3IP2, AKR1B1, CD59, TMEM158, KANK1, S100A8,
FAM107A, SERPINB2, PHLDA2, C1QB, AHNAK, TPD52L1, TRIM22, IL32, LGALS1, SYNM, GPRC5B, ITGAV, PIM1, OAT, SOX9, MICB, LYN, RAB29, TMEM176B, PTPRD, MYO6, KRT6B, KRT8, TIPARP, GRN,
TRIM29, MT1E, LIMS1, UBE2L6, BAMBI, SEMA5A, PODXL, NRIP3, MBNL2, DAB2, IFI35, SSX1, NCAN, WASHC4, CAST, EFHD2, ZC3H12A, SLC3A2, MT1G, SEC14L1, RAB11FIP1, TSLIG3A, COTL1, C1QA, P2RX5,
LHFPL2, FCGBP, RTCA, PGBD5, IRF7, GBP2, RGCC, PMAIP1, PLPP2, MYC, TUBB2A, TFPI2, TBC1D4, TUBA4A, FOSB, RCAN1, YES1, CASP10, PFKM, AIM2, GALC, ISG15

Set: ITPRIP
inositol 1,4,5-trisphosphate receptor interacting protein. This gene encodes a membrane-associated protein that binds the inositol 1,4,5-trisphosphate receptor (ITPR). The encoded protein enhances the sensitivity of ITPR to intracellular calcium signaling. Alternative splicing results in multiple transcript variants. [provided by RefSeq, Dec 2012] (NCBI Entrez Gene Database, 85450)
Link: https://ncbi.nlm.nih.gov/gene/85450
